Gene set: TGM5 HCT116 knockdown GSE56788
Species: Homo sapiens
Database: Enrichr library RNA-Seq Disease Gene and Drug Signatures from GEO
Study: GSE56788
Set type: genes differentially expressed between conditions of a GEO RNA-seq study
Resource: http://www.ncbi.nlm.nih.gov/geo/

Up-regulated or higher (497):
ACTB ACTN1 ACTR1A ADAM9 ADGRE5 ADRM1 AEN AHNAK AKAP12 ALCAM ALDOA AMOTL2 ANLN ANXA2 ANXA5 AP2M1 ARCN1 ARHGAP29 ARHGDIA ATP13A3 ATP2A2 ATP5F1E ATP5MJ ATP6V0B ATP6V0C
ATXN7L3B AUP1 AXL AZIN1 BAG6 BCAP31 BCL2L1 BCL9L BIRC5 BOP1 BRD2 BSG BTF3 BZW1 C19orf48P CACUL1 CALM1 CALM2 CALM3 CALR CAMSAP2 CANX CAP1 CAPN2 CAPNS1
CAV2 CAVIN1 CBX3 CCN1 CCND1 CCT2 CCT3 CCT5 CCT6A CCT7 CCT8 CD151 CD164 CD59 CD63 CDC20 CDC37 CDC42 CDCP1 CDK2 CDK4 CDKN1A CDV3 CERS2 CHCHD2
CLIC1 CLPTM1 CLTC CLU CNN2 CNN3 COL12A1 CORO1C COTL1 CRIM1 CS CSDE1 CTNNA1 CTNNAL1 CTSD CYB5R3 CYCS CYP51A1 DAZAP2 DCTN5 DDX21 DDX39B DDX3X DDX5 DFFA
DHCR24 DHCR7 DIAPH1 DKK1 DNAJB1 DPP9 DR1 DSP DSTN DUSP5 DYNC1H1 DYNLL1 EEF2 EGR1 EHD4 EI24 EID1 EIF1 EIF1AX EIF2S1 EIF2S3 EIF3I EIF4A1 EIF4E EIF4G1
EIF4G2 EIF4H EIF5 EIF5A EIF6 ELK3 ELOVL1 EMC10 ENO1 EPHA2 EXOC7 FABP5 FASN FAT1 FAU FERMT2 FKBP4 FLII FLNA FLNC FOSL1 FSCN1 FTH1 GAPDH GBF1
GLO1 GNA13 GNAI2 GNB2 GRB2 GTF3A H1-0 H1-10 H2AX H3-3B HACD2 HACD3 HDGF HLA-A HLA-C HM13 HMGA1 HMGCR HMGCS1 HNRNPA0 HNRNPAB HNRNPK HSBP1 HSP90AB1 HSP90B1
HSPA1B HSPA5 HSPA8 HSPB1 HSPD1 HSPH1 HYOU1 IDI1 IDS IER2 IFFO2 ILF2 ILK IMPDH1 IPO5 IQGAP1 IRAK1 ITGA3 ITGB1 ITPRID2 JOSD1 JPT1 JPT2 KIF1C KIF5B
KMT2D KPNA4 KPNB1 KRT19 KXD1 LAMB3 LAMP1 LAPTM4B LARP4 LDHA LDLR LGALS1 LIMA1 LMNB2 LRRFIP1 LSR LYPLA2 MANF MAP1LC3B MAP2K3 MAPKAPK3 MAPRE1 MAZ MCAM MED13
MID1 MIF MORF4L1 MORF4L2 MOSPD1 MRFAP1 MSN MSX1 MT-ND1 MT-ND2 MT-ND3 MTDH MTND2P28 MTRNR2L1 MTRNR2L12 MTRNR2L8 MYC MYEOV MYH9 MYL12B MYL6 MYL9 NACA NCAPD2 NF2
NGRN NME1 NME1-NME2 NOLC1 NOMO1 NONO NOP10 NPM1 NR2F2 NRAS NRBP1 NT5E NUCLEOLIN NUP50 ODC1 P4HB PA2G4 PABIR2 PAIP2 PALM2AKAP2 PAPOLA PARP1 PCBP1 PCBP2 PDIA3
PDIA6 PEA15 PEBP1 PFKP PFN1 PFN2 PGAM1 PGRMC1 PHB1 PHB2 PKM PLEC PLIN3 PLP2 PMAIP1 PNMA1 PNRC2 POLR2A POLR2L PPA1 PPAT PPIA PPIB PPP1R14B PPP2CA
PPP2CB PPP6R1 PPT1 PRDX1 PRDX3 PRDX4 PRELID1 PRKAR1A PRKCSH PRMT5 PRNP PSMA7 PSMB5 PSMB7 PSMC3 PSMC5 PSMD1 PSMD11 PSMD12 PSMD13 PSMD2 PSMD3 PSMD8 PTBP1 PTDSS1
PTGES3 PTMS PTP4A1 PTPRF PTTG1IP QSER1 RAB1A RAB3B RAB5IF RAB8A RACK1 RAN RANGAP1 RBM12 RBP1 RCC1 RDH11 REEP5 RHOA RHOC RNF11 RNF167 RNF40 RPL17 RPL18A
RPL27A RPL31 RPL35 RPL35A RPL36 RPL36A RPL37A RPL38 RPL39 RPL4 RPL41 RPL5 RPL8 RPLP1 RPLP2 RPN1 RPN2 RPRD1A RPS10 RPS12 RPS13 RPS15 RPS16 RPS19 RPS2
RPS23 RPS27A RPS29 RPS2P5 RPS3 RPS3A RPS4X RPSA RTN4 S100A11 S100A16 S100A6 SACS SAE1 SAPCD2 SAT1 SBDS SCD SCRIB SDC4 SEC61A1 SERBP1 SERF2 SERINC1 SERP1
SET SF1 SFN SFXN3 SGTA SH3BGRL3 SH3GL1 SKA2 SLC12A4 SLC16A1 SLC1A5 SLC20A1 SLC25A3 SLC25A39 SLC29A1 SLC2A3 SLC35A4 SLC39A1 SLC39A6 SLC4A2 SLC4A7 SMARCD1 SMG5 SMS SMURF2
SNRPB SPATS2L SQLE SRM SRSF2 SRSF6 SRXN1 SSR3 STIP1 STT3A STT3B SUB1 SUMO2 SYNCRIP TAF7 TAF9 TCP1 TEAD1 TFDP1 TFRC TGM2 TIMCC TIMM17A TK1 TMA7
TMCO1 TMED9 TMEM106C TMEM123 TMEM167A TMEM33 TMSB10 TNFRSF12A TOMM20 TPD52L2 TPI1 TPM2 TPM3 TPM4 TRAM1 TRIB1 TRMT112 TSC22D1 TSPAN14 TSPAN5 TUBA1A TUBA1B TUBA1C TUBB4B TUBB6
TXNDC5 TXNRD1 UBA1 UBB UBC UBE2D3 UBE2S UQCRB VARS1 VCL VDAC1 VGF VMP1 WDR1 XPO1 YWHAE YWHAG YWHAH YWHAQ YWHAZ ZFP36L1 ZYX

Down-regulated or lower (497):
MTHFD1 HIPK2 SFPQ MDH2 ESRP1 TIMELESS MT-CYB CPNE1 NOP53 LRRC59 STK39 GID8 HMMR HSPA4 MARS1 TCF25 UHMK1 BRCA1 EHBP1 ATF7IP EHMT2 ATP5F1A PHLDA2 EIF4A2 SLC25A5
RANBP2 CD44 CHD4 ATF4 AP3S1 ELFN2 TJP3 GLE1 MCCC2 KDM3A ATAD3A PTAR1 EIF3C TKT TNS4 GDI2 XRN2 PLK1 NR2F1 SF3A1 TOP2A IL17RD IER5L SRP72 SHC1
RPL10A NUP210 EEF1A2 LGALS3BP FLOT2 ETV4 PSIP1 EIF3D NPEPPS HNRNPR PYCR1 DNAJC5 RBM3 NT5DC1 NLN SETD7 MBNL2 RPL22L1 USO1 DDX18 HNRNPA1 MTATP6P1 TSPAN3 NBR1 NFIX
RBPJ COX15 ADGRG1 COL18A1 EIF3E PRPF8 ZNF146 MRPS10 ANAPC1 BCL2L13 GPC1 SH3PXD2B GSR NDC1 MAL2 EEF1A1P5 SLC7A2 XPO7 CPOX KCNN4 CTSB TOMM6 NSD2 NDUFA10 CKAP2
LMBR1 WARS1 CPD CDH1 BUB3 GMPS ZNF704 EPRS1 RPL37 EREG DOCK1 PTMA FKBP5 CTNND1 ZMYM4 UBTF EGFR H3-3A MAP2K2 AGO2 TM4SF18 MAT2B ZKSCAN1 CYP24A1 NIPSNAP2
FUBP3 SNRNP200 NUCKS1 GIT1 GTF2I RNF141 RPL10 LDHB SCARA3 KARS1 SORD ADD3 ABHD10 PACS2 STXBP2 TRAP1 CPSF3 IMMT HSPG2 ASNS ANKRD17 RPS11 HNRNPA3 THRAP3 PRKACB
INPP4B NAP1L4 RPL19 AGO1 DDX6 CTR9 VPS13D KRT8 RPL28 DOCK9 CFL1 SSRP1 RPLP0 EZR TARS1 POGLUT3 HINT1 TUBB RBMX ITGB4 EIF3A ELF3 BRD3 LRATD2 FECH
SRPRA KDM1A CHTF8 DAG1 UBQLN4 ZBTB7B UGGT1 MALL PFKL GRAMD1A R3HDM1 SMARCA4 GLG1 STAT1 PTPN9 ARPC1B RPL14 EEF1B2 IARS1 CFAP97 XPOT LTAP1 UBE2Z MAVS CARM1
PLOD1 EIF3L HDLBP STK25 RSL24D1 GANAB TMPO SUMF2 COPB2 CSE1L PHC2 PSAT1 EFR3A DSG2 PPP2R1A RPL13A ST6GAL1 GRSF1 SEMA6B CAPRIN1 RAD21 DCBLD2 MTCL2 ATP5F1B TOP1
DHX32 NFIC RPL3 CLNS1A AP2A1 HUWE1 NUP155 ANXA1 INTS1 TTC3 ANXA3 ACSL3 SF3B3 SOX4 CENPF SMIM3 PDP1 RPS20 HNRNPU TPT1 TLE5 NACC1 PKN1 CPS1 KIAA1671
RPS6 CALD1 LARP4B DECR1 NR1D2 CNOT1 TNS3 LARS1 SLC1A3 SERPINB6 TRIM2 QARS GDF15 MORC4 FAM3C HIPK1 EFCAB14 KIF21A MTAP CUL7 SMARCC1 LRP5 ETV5 OGFRL1 ASF1B
HIPK3 FBL GRHL2 CCDC25 PPP2R1B ZYG11B GTF2IRD1 SDC3 PDS5A KLHDC10 EEF1G DYNLL2 G3BP2 FANCI TMED8 PGM1 TPR KIAA0930 ACAT1 KLHL36 DNAJC13 RASSF3 IGF2BP3 ARL6IP1 PAK2
CAND1 MT-ND4L SMC1A MT-CO2 NACC2 COXFA4 MT-ND6 CKAP5 MT-ND4 ATXN10 MYOF ATP5PD MXRA7 PCDH7 ADAR UQCRC2 ACLY MTHFD2 PAICS HSP90AA1 ETNK1 GCSH SLF2 BMS1 MTA1
KPNA1 ZMYND11 DHX33 MBP RSL1D1 ALDH1A3 SYMPK PCBD1 ITPR3 STYX S100A4 MCM3 NCOA2 RHOT1 BRI3BP RAF1 PPM1G DNAJA3 SERPINH1 SUCLG2 S100A14 ARHGAP35 PARP4 DHRS3 STAG2
IDH2 NTSR1 EIF4B XRCC6 KREMEN1 UBA52 CHMP3 BTBD2 PHGDH DUT GPD2 SMARCD2 IDH1 MAP4 DENND11 DNMBP GARS1 NDUFB5 PNPO RPS24 COPZ1 TBC1D5 NCOR2 TRIOBP ARHGAP18
TMEM106B RPS9 EWSR1 RER1 PHLDA1 LRBA ME2 MYO18A NEK6 RHOBTB3 ADGRF1 NUP133 SPTAN1 RRM1 GPI CBX6 MYH10 IARS2 TNRC6B MYH14 ANKRD40 FBH1 NCBP1 C6orf89 PEG10
CLOCK LSM14A G3BP1 SLC7A11 LONP1 AHCYL1 SMARCA5 SPTBN1 CMTM4 NUP88 TCAF1 SLC30A9 NQO1 CLIC4 ABCA2 OSBPL8 LRPPRC SUPT16H ID1 VSNL1 GPT2 RABL6 RUVBL1 ARF3 POLRMT
SRRT MT-CO3 PANK3 KITLG WSB2 ADAM10 CDC27 IRS1 EIF2AK1 NIPSNAP1 FARP1 IPO8 DBNDD1 MT-ND5 MPRIP HIP1 MT-ATP6 MCM2 PSPH PBRM1 DYNC2I2 TAF15 DUSP6 TBC1D16 TGIF1
SEL1L3 PDCD6 HPCAL1 KRT18 SLC38A1 DDIT4 ZDHHC5 CARS1 COPA TMEM181 ERI1 GPRC5A CERK PHLDB2 CDCA7L MTOR SQSTM1 NT5DC2 ZNF644 SLC25A6 DPYSL3 EEF1A1 H2AZ1 CYC1 SLC44A2
KDM3B MOV10 EPHB2 TAOK1 PKP4 PRKDC TOP2B G6PD BCLAF1 PABPC1 SLC44A1 PPL ECE1 PPP3CA RPA1 GALNT10 MYO5C CCNG1 EIF5B IMP4 YBX1 PCK2
